Organism: Mus musculus
Source: KnockTF
Method: differential expression after knockdown or knockout of a transcription factor or cofactor; direction is not given

Most changed genes, in the source's order (500):
Xist, Crct1, Arg1, Spp1, Dhrs9, 3300005D01Rik, Il1rn, Adamts16, Crabp2, Cfi, Aldoart2, Folr1, Mmp12, Gdpd3, Nrg2, Adam8, Steap1, Gpnmb, Clec4e, Tmem95, Dio3, F10, Clec4d, Cxcr6, Sirpb1b,
Mmp24, Cdh3, F7, Treml6, Il6, Arg2, Col11a1, Osm, Tasl2, P4ha3, Capn11, Ptx3, Nmrk2, Pak3, Nrip3, Tnc, Apoc2, Ptprt, Ifi44l, Acp5, Sprr1a, Tubb3, Pbp2, Timp1, Atp6v0d2,
Cxcl5, Marco, Ereg, Gpr176, Ifi27l2b, Matk, Serpina3j, Adamts4, Muc15, Ccdc24, Cldn23, Slc2a6, Apol9a, Ccl3, Gbx2, Treml4, Lox, Slc16a3, Lrr1, Plcxd2, Slc18a1, Serpina3m, Slc5a1, Lgals3, Trim29,
Serpinb9b, Aqp2, Ccr2, Slfn1, B3gnt7, Bcl2a1a, Spire2, Serpina3a, Cyp4f18, Cenph, Eya4, Egr2, Tmem200a, Serinc2, Gpr39, Lif, Ccl4, Ca9, Adam12, Tspan32, Clca1, Itgax, Cd300lb, Bcat1, Cetn4,
Crlf1, Cthrc1, Tmem202, Atp8b4, Syndig1, Abcg3, Ephb6, Orc1, Gabrb2, Pif1, Emb, Clec4a4, Ly9, Cilp2, Dkk2, Sh2d1b1, Lrp8, Xkr5, Col12a1, AB124611, Ptgs2, Tlr1, Atp1a3, Flt3, Star,
Disp2, Gdf6, Grip1, Bcl2a1d, Clcf1, Mefv, Upk1b, Sh2b2, Stac2, Ankrd2, Gpr35, Dusp4, Ccr1, Capn6, Ripk4, Ch25h, Galnt6, Serpinb1b, Sfn, Loxl3, Fbn2, Kcnd1, Kcnn4, Clec4n, Fgr,
Serpina3f, Il1b, Runx1, Serpinb1a, Bex1, Bin2, Serpina3k, Ltbp2, Lat2, Socs3, Aldh1a3, Lpxn, Ticrr, Piezo2, Steap2, Dscc1, Gna14, Spred3, Krt8, Zwilch, Plk1, Hk3, Nat1, Mpeg1, Csf2rb,
Ugt1a7c, Hmox1, Dpf1, Tpbg, Prkg2, Sack1d, Meig1, Tmem252, Itgam, Col1a1, Ntmt2, Ccl2, Shisa6, Serpina3h, Cd22, Gcnt4, Klrg2, Tlr9, Rp1, Cd180, Napsa, Chsy3, Fn1, Tfpi2, Ctss,
D430020J02Rik, A530064D06Rik, Gm14137, Tmem132e, Ms4a6d, Dcdc2a, Arhgdig, Fcgr4, Necab1, Rnf180, Prg4, Thbs1, Rab15, Ticam2, Slfnlnc, Mcm10, Ngef, Msr1, Btk, Prrx2, Cela1, Pappa, Pstpip1, Cd24a, Ccl6,
Itgb2, Treml2, Cpne7, Il18, Gdf3, Pdk4, Slc1a3, Gm12505, Ptpn22, Bnc2, Spdl1, Col7a1, Psrc1, Sertm1, Nkd2, Dpep2, Vill, Cdca2, Snai1, Mansc4, Fam163b, Nlrp3, Ctxn1, Loxl4, Samsn1,
Ercc6l, Serpina3n, Col1a2, Megf10, Nrcam, Rab17, Depdc1a, AI506816, Cenpi, Exo1, Myh13, Aldh1a2, Tubb2b, Lrfn1, Tnfrsf11b, Eme1, Csf2rb2, Kif2c, Ca13, Nxpe5, Rad54l, Bcl2a1b, Lpcat2, Egr3, Tifab,
AA414768, Psd4, Kif14, Duox2, Bmp7, Selp, Ifitm10, Tceal7, Hs6st2, Gm5086, Clec11a, Serpina3b, Col5a2, AW551984, Tmem45a, Fst, Hgf, Rimkla, Krt80, Slitrk4, Nek2, Cplx3, Serpina3g, Pou3f1, Ncapg,
Ccl9, Kctd11, Pcdhgc5, Chek1, Slc27a6, Has2, Il7r, Rtn4, Vwc2, Clec4a3, Kif21b, Ms4a4c, Runx2, Fhdc1, Serpine1, Klhl29, Pi4k2b, Spata18, Tlr13, Enpp1, Panx1, Hsbp1l1, Fstl3, Wfdc17, Col5a1,
Slc41a2, Lyz1, Epha1, Dnm3os, Arhgap4, Hrk, Basp1, Mob3b, Cdkn2b, Col8a2, Postn, Fgd3, Dclk1, Itga11, Adamts20, Aspm, Sash3, Csf3r, Acot3, Plek, Tnfaip6, Rbm47, Inhbb, Hells, Sox9,
Pilra, Cytip, Zfp57, Gapt, Pycr1, Cdc25c, Lyz2, Uck2, Mmp19, Gm11992, Gjb5, Gatm, Mtfr2, Mis18bp1, Ciita, Col3a1, Cd209a, Vash2, C3ar1, Camk1g, Clec4a2, Efcab11, Pou2f2, Zc3h12d, Dlgap5,
Stap1, Cxcl10, Unc5c, Rab32, Cxcl1, Fignl1, Mx1, Fcgr1, Phgdh, Glipr1, Gtse1, Slamf7, Cks2, Ccnf, Cotl1, Loxl2, Gm4841, Arhgef4, Mmp16, Map1a, Mybl2, Lpar5, Klra9, Mgam, Ccr5,
Rin1, C130050O18Rik, Gpr65, Fyb1, Slc1a4, Nek6, Cd200r1, Tubb2a, Tenm4, Baalc, Adamts8, Lrrc25, Nanos1, Hspa1b, Sapcd2, Hbegf, Cnn1, Knstrn, Mpzl3, Sun3, Tlr8, Actn1, Mfap5, Gnb3, Cdca8,
Specc1, Trip13, Kif22, Tgfb2, Tnfsf18, Glipr2, Cd84, Trem2, Etv4, E2f2, Pik3r5, Aldh1l2, Serpind1, Ccnb1, Pask, Susd3, Mthfd1l, Pcyt1b, Gm3893, Prss53, Kif18b, Rrm2, Ikbke, Gins2, Stab2,
Serpina3i, Shcbp1, Ptafr, AI661453, Slfn9, Bub1, Mmp14, Rwdd3, Tac1, Atp6v0a4, Tlr6, Chaf1b, Fhl1, Angptl7, Dtl, Efhc1, Aurkb, Cd52, Sirpb1a, Parvg, Cep55, Clec4a1, Rab3b, Capg, Reep2,
Lss, Brca1, Arl5c, Vav1, Apobr, Adcyap1r1, Ccl12, Parpbp, Tsku, Skp2, Clic3, Itga4, Gm13889, C1qtnf6, Arhgap19, Pik3ap1, Ncf4, S100a4, Troap, Arl11, Clvs1, Zfp286, Il1rl2, Peg10, Evi2b

Perturbed factor: Lin28a (DataSet_11_243)
